Set: SGK1 knockdown 96h A549
Species: Homo sapiens
Database: Enrichr library L1000 Kinase and GPCR Perturbations
Set type: genes differentially expressed after knockdown, knockout, mutation or overexpression of the named gene
Resource: https://clue.io/

Up-regulated or higher (300):
A4GNT, ACKR4, ACOX3, ADAM18, ADAMTS13, ADAMTS8, ADAP2, ADARB2, ADGB, ADGRL2, ADRA1D, ADRB2, AFTPH, AIMP2, AMELY, ANGPTL8, ANKRD36BP2, APBA2, APC2, ARHGAP6, ARMH3, ATP6AP2, ATP8B3, BAIAP2, BORCS6,
BPY2, BRINP1, BTBD18, BTG2, C5AR2, CACNA1E, CAMK1G, CAPN11, CASP4, CCDC57, CCT8L2, CDADC1, CDH15, CEMP1, CFAP410, CHRNA4, CHRNB4, CLCA3P, CMKLR2, CPLANE1, CRTAC1, CRYAA, CRYBB2, CSNK1E, CTBP2,
CTSZ, CYP2A7P1, CYP3A43, DCUN1D2, DDR1-DT, DIAPH2-AS1, DKFZP434C153, DLGAP1, DMAC2L, DNAJC28, DUX4L8, DYRK1A, EEF1A1, EFNA4, EFR3B, ENTPD3, ERC2-IT1, ESPN, EVI2A, EXOSC1, FAABTP, FAM13C, FAM90A1, FBXL7, FBXW10B,
FFAR3, FGFR1, FLJ11292, FOXF2, FSHR, FTO, GAD2, GAPDH, GBX1, GEMIN8, GHSR, GJB4, GKN1, GOLGA6A, GPR12, GPR21, GPR75, GRIK1, GRIN2A, GRIN2B, GRIN2C, GRM5, GUCY1A2, H2BC13, HABP4,
HCG4, HCG4B, HCN2, HCRTR1, HECW1, HOXA1, HOXA3, HPCA, HRH2, HRH3, HTR2A, HYAL1, IAPP, ICAM1, IFNA2, IFNA5, IFT54, IMPG1, INHBC, INO80D, JUNB, JUND, KCNA1, KCNH6, KCNK13,
KDM3A, KDM5A, KHDRBS2, KIAA0753, KIAA1654, KIF17, KIF25-AS1, KIR3DL1, KLF3, KLHL35, KRT83, LHX1, LMAN2, LOC100287387, LOC100288594, LOC100508797, LOC1720, LRTM1, LY6G6E, MACF1, MAGEB1, MAGEB4, MAGI1, MAPK4, MAPK8IP3,
MASP1, MBTPS1, MC3R, MED9, MFN1, MGC2889, MKNK1, MLNR, MMADHC, MYEF2, MYH6, N4BP1, NAG18, NCAM1, NEU2, NLRP3, NMUR1, NOL7, NPEPPS, NPY4R, NPY6RP, NRAP, NSUN7, NUDT7, NXF2,
OFD1, OPRPN, OR10J1, OR2F2, OR2W1, OR7A10, OR7C1, PARP8, PBOV1, PCDH11X, PCDH11Y, PCDHB17P, PCDHGA11, PDE12, PDE6C, PDHA1, PHIP, PLIN2, PLLP, POFUT2, PPARA, PPBPP2, PPIA, PPP2CB, PPP4R4,
PPY2P, PSG11, PTRH2, PVT1, QRICH1, RAB29, RAB40A, RAD17, RAPGEF3, RARS2, RBPJL, REPS1, RGR, RIMS1, RLBP1, RMDN3, RPAP2, RPS18, RPS20, RPS24, RPS6KA6, RPUSD2, RREB1, SENP5, SIX6,
SLC13A1, SLC25A16, SLC25A30, SLC38A7, SLC6A7, SMIM2, SMR3A, SNAPC4, SOHLH2, SOX1, SOX18, SPACA1, SPAM1, SPATA31F2P, ST8SIA3, SURF1, TAAR5, TACR3, TAF13, TAF9B, TAS2R16, TAS2R9, TBR1, TBX6, TEF,
TEX13A, TEX13B, THAP3, THAP9, THPO, TIMM44, TK2, TLL1, TNP2, TPT1, TRAPPC13, TRAPPC9, TRMT44, TRPC6, TRPC7, TTC22, TTPA, UBC, UBTD1, UPK2, USH2A, USP53, VEGFB, VENTXP1, VGF,
VHL, WDR45B, WNT8B, WRNIP1, WWC2, XKR8, ZCCHC14, ZEB2, ZFHX2, ZIC4, ZIM2, ZNF146, ZNF205-AS1, ZNF225, ZNF234, ZNF268, ZNF355P, ZNF440, ZNF471, ZNF674, ZNF695, ZNF749, ZNF764, ZNF81, ZSCAN2

Down-regulated or lower (300):
GPATCH4, TPSD1, DSN1, CTNND1, CABP2, SPAG5, TTLL4, CUL2, ABHD17A, CENPF, SART3, PLCH1, AKAP3, UNC45A, ASIC2, GINS3, RCC1, CDC27, APBB1, CPSF7, RPN1, HIRIP3, CBX5, ARFRP1, YIF1B,
DNM2, MAPKAP1, SCNN1D, CDC25C, NRP1, GGT5, DTYMK, DTL, PUF60, CCDC86, KCNN1, MPI, CENPA, CLTB, HAUS5, UNC5B, CHRNA6, HMMR, JPT2, ARL1, GOLIM4, RET, BUB1, LFNG, RNF8,
OTUB1, NXF3, GJC2, ANAPC5, TUBB, RECQL4, ANKRD40CL, ELF2, RXRB, SRBD1, C1orf35, MEST, TRIM46, GUCY2C, ACADS, GAB2, LRCH4, LRRC31, PTOV1, CCDC51, CCDC85C, ABCG2, MYB, RASSF8, KRT9,
GFRA2, SLC44A4, OGFOD2, TUBA4A, ARHGAP15, MAT2A, BIRC5, TP53AIP1, TRIB3, REEP1, HMGB1, FLRT1, RAD51, EEF1D, AP4S1, EZH2, BRCA2, LATS1, RFC3, LSM3, BMP5, USP5, KCTD9, ZC3H15, KIF22,
COG2, TRIM14, SMC4, KNTC1, HJURP, SCNN1G, TCL1B, DERA, KIF15, H2AJ, GP2, DCHS2, MKI67, UBE3A, SMYD5, MNX1, GAB1, PSME2, PACS2, PGM1, PLK4, EHBP1, TMPO, CYREN, ZCCHC4,
H2AX, SH3BP1, PIK3CG, PRPH2, MISP, HNRNPA3, PIGO, TPM2, HSPB7, RPS6KA3, SMARCD1, NOX5, ABCC2, VPS39, RHEB, BCL2L11, KCNC2, GINS1, CERS6, C1orf159, LIPE, ARL6IP1, CROCCP3, CDT1, CEP192,
TBP, SMS, CACNG1, PDGFRB, KALRN, ELP3, PHLDB1, OSGEPL1, GINS2, RPSA, EIF4G2, SLC39A2, DGUOK, MBNL1, CRYM, PDE6D, CYP4F12, UEVLD, FAM66D, QRSL1, DEPDC1, KDM4D, GALK1, RPL3L, LDB1,
ST8SIA2, TAF5, ARAP1, COPS3, HAT1, BBS4, RAB35, DUX1, GPI, KPNA1, IL17RC, POLR2C, ATAD3A, TROAP, GPR107, CHMP6, PCDH1, IL24, SPINT3, SUZ12, GPN1, ANKFY1, P2RY6, HTR1A, ADGRD2,
ANAPC15, UPF1, EXOC6B, CHRD, BAD, FIS1, MLXIPL, SASH1, NCAPH2, GNAI2, POLA2, TOLLIP, TLE1, PIMREG, HIPK1, RAB3D, IGKC, CD81, BAIAP2L2, CCDC106, MSN, ADAM20, NOL9, MIIP, ITGB5,
NRF1, MUC13, RRM1, AGFG1, TSPAN3, SIRPB1, ANKS1A, KCNMB4, GCLM, GTF2H4, SULT2B1, GTF2A2, MELTF, FOXC2, TIMM9, MAP2K2, BCL7B, PRG3, CAAP1, MTA2, C2orf72, RPS19, PGK2, MGLL, INPP5J,
ATF2, CLCN1, ERVMER34-1, POU6F1, DRD4, SLC66A1, CDK16, PDIA6, LHX5, UBE2A, UXT, PRDM5, GMPPA, ABCA11P, ITGA2B, MCUR1, PYCR1, KLHDC10, ETV4, FCN2, ITPR3, DPYSL2, CHEK2, GTSE1, FNDC8,
MLEC, PHOX2A, C11orf24, FOXO3, TIMELESS, B4GALT4, ERICH1, INF2, UTP18, COTL1, PSMD1, DIAPH3, PGAP2, H4C6, HGH1, VDAC1, STUB1, RNASEH2A, FAM110D, MBOAT7, MTUS1, MBNL3, SZRD1, CENPN, BRIP1
